Silenced gene: ILVBL
Species: Homo sapiens
Database: CM4AI KOLF21J CRISPRi Gene Perturbation Atlas, Harmonizome

Up-regulated genes (246):
ABCA4, ABTB3, ACP4, ACSS2, ADAM11, ADAM30, ADORA3, ADRA1D, ADRB1, AGPAT2, AIPL1, AMER3, ANKRD2, ANKRD63, ANXA10, APLP2, APOC4, AQP9, ARB2A, ARFGEF1, ARX, ATAD2B, BCAS4, BCL2A1, BOLA2,
BSND, C21orf140, C5, C5orf46, C9, CARTPT, CBLN3, CCDC134, CD5L, CD79A, CD8B, CEP112, CEP295NL, CFAP276, CHRM1, CHRNA1, CHST5, CIMIP5, CIROP, CLDN9, CLEC19A, CLEC20A, CLRN2, CPHXL, CRYGA,
CSNK2A2IP, CSRP3, CTNNA2, CTSF, CYFIP2, CYP26C1, DEFA5, DGKD, DHX9, DIS3L2, DNAAF6, DNAJC22, DOK2, DPEP1, DUXB, DYNAP, DYNC2H1, EIF2S3B, ELK4, EOMES, EPO, ERICH4, EXOC3L4, FABP5, FAM110D,
FAM149B1, FAM161A, FAM90A1, FAT3, FBXO4, FICD, FIMP1, FOLR2, GBP1, GFI1, GGT5, GLP2R, GRP, HCRTR2, HLCS, HMGCR, HMX1, HRH4, HSPB2, IFIT3, IL36G, INSR, INSYN2A, IQCH, IRAK1BP1,
IRF5, ISLR2, ITPRIPL2, KAT7, KIF2B, KLF8, KLHL33, KLHL9, LAMTOR3, LARGE1, LGI1, LKAAEAR1, LMOD2, LOC122526780, LRRN4CL, LY6K, LYZL4, MAP3K7CL, MAPK11, MCHR2, MEP1B, MPP4, MROH1, MSMB, MSRA,
MST1R, MUC6, MYO16, MYOC, MYOCOS, MYOF, NAA11, NAGA, NDRG1, NEUROD4, NNMT, NPPC, NRCAM, NSMCE4A, NTSR2, OOSP1, OR2AT4, OR4D9, OR6A2, OR9H1, OTOP2, P2RY6, PCDHB11, PCDHGA11, PDE4B,
PEAR1, PI16, PIGU, PIK3C2B, PIP5K1A, PLA2G1B, PLET1, PLPP6, PLVAP, PNLIPRP2, PRICKLE2, PRICKLE4, PRL, PRRX1, PRTN3, PSG1, PTGS1, PTH, PTPN22, RAB6A, RAB7A, RAX2, RGCC, RGS13, RGS21,
RICTOR, RNASE9, RNF213, ROPN1B, ROR1, ROS1, RPS6KB1, RSPH10B2, SAMD11, SCNN1B, SCPPPQ1, SDR16C5, SERPINB3, SERPINB7, SETBP1, SFTA2, SHE, SHROOM2, SIGLEC1, SIRPD, SLC12A3, SLC15A5, SLC22A11, SLC26A4, SLC51B,
SPP1, SRPX2, STAR, STX11, SYP, TASP1, TBPL2, TCERG1L, TEK, TFAP2D, TINAGL1, TLCD3B, TLN2, TLR1, TLX2, TMCO2, TMEM140, TMEM45B, TMPRSS11F, TNFRSF9, TNRC6A, TPCN1, TPRKB, TRIM2, TRIM50,
TRIM55, TRPC7, TSPAN32, URB2, USH1C, USP50, UTS2R, VWA3B, WDHD1, WDR54, WEE2, WLS, XKR3, ZACN, ZBTB16, ZNF358, ZNF519, ZNF541, ZNF570, ZNF804B, ZNF835
